Organism: Homo sapiens
Source: Harmonizome dataset Tahoe Therapeutics Tahoe 100M Perturbation Atlas
Set type: drug perturbation
Association: gene-drug perturbation associations by differential expression of gene following drug perturbation
Measurement: gene expression by RNA-seq

Increased expression (100):
EGR1, INTS6, NKD1, AKAP12, LOC102724023, RPS12, RPL4, PPP1R15A, ENO1, APLP2, IGFBP3, NTSR1, ZSWIM6, BRD2, RPS2, DNAJC15, DSPP, RPL37A, HUWE1, HSP90AB1, ASPH, CCDC88A, WSB1, EGFR, SRRM2,
EIF1, RCOR1, CALM1, PDLIM5, SERPINE1, HSP90AA1, ABTB2, MT2A, KTN1, SPTAN1, BCL2L1, ITGA2, AGPAT5, RPS15A, LAMA4, STC2, HGS, ANKRD11, DCBLD2, RPS3, RABGEF1, ZFP36L1, HNRNPDL, NFE2L1, ENO2,
SIPA1L1, MAGI3, SEMA3B, LMO7, SQSTM1, RPS18, YARS1, ARIH1, MTHFD1L, EEF1D, EPHB2, PSAT1, HLA-A, YWHAG, KMT2D, AKAP9, KLF12, GPBP1, HIVEP2, FGFR1, PCLO, OTUD5, PPL, ARHGEF1, ZMIZ1,
AFAP1L2, MYC, TIMP2, NFAT5, RBM25, PLCB1, TLE4, PRPF40A, MAGED1, CRIM1, TMEM117, IGF2, TLN1, HDAC9, DDIT3, HOMER1, KDM6B, BRD4, CD55, ATF4, ITPR2, MAP4K4, DST, EIF3A, SLC16A3

Decreased expression (100):
GAPDH, TPT1, AHNAK, KRT18, KRT8, SLC2A3, RPS24, ROBO2, ANXA2, PPFIBP1, SLC5A3, HSPA5, ACTG1, TOP2A, NPM1, CANX, TMEM123, PABPC1, RPS6, ESYT2, YWHAZ, TUBA1B, PGK1, RPLP0, ANLN,
HNRNPA2B1, RPS23, RPL32, PDE4D, MGAT5, P4HA1, RPL36A, RPLP1, RPS21, RUNX1, SKAP1, PTMA, ETNK1, PTGES3, HSPD1, EIF4G2, RPL23, OXR1, CENPF, PERP, RPS25, RPL8, MKI67, HSP90B1, DEK,
NUCKS1, OSBPL3, RPL27A, RAB1A, S100A10, MSI2, SMC4, XPO1, TMSB4X, ZNF292, RPLP2, KDM3A, TMSB10, CDK6, USP34, RPL19, MAML2, VIM, ZFR, H1-0, RPL11, RPL7A, CDKAL1, EZR, MYOF,
GLG1, POLR2A, WASF2, UBE2V1, RPS11, TUBB, BIRC6, ROBO1, ARHGAP32, MORF4L2, TXNIP, HMGA1, TRIO, RPS4X, COG5, CSDE1, ACTN4, ABHD2, APP, DIAPH3, RPS19, RPL38, IMMP2L, FNIP1, RBMX

Set: SBI-0640756_SW480
SBI-0640756 perturbation in SW480 cell line (Tahoe Therapeutics)
